Set: Efficient Platform Crispr-Cas9 Transcriptomics GSE155461 1
Species: Homo sapiens
Database: Enrichr library RNAseq Automatic GEO Signatures Human
Study: GSE155461
Set type: genes differentially expressed between conditions of a GEO RNA-seq study

Up-regulated or higher (250):
ABCD4, ABTB2, AC069368.3, AC141586.5, ACTR6, ADIRF, ADO, ANKRD10, ANKRD36C, APBA3, APOL6, ARHGEF1, ARID4A, ATG14, AUH, BAG1, BCL6, BEX5, BID, BMF, BRAP, BTAF1, C1orf198, C22orf46P, C8orf44-SGK3,
CAMK1D, CARD16, CCDC30, CCNA1, CDK11A, CHMP1B, CHRNA7, COL9A2, CPNE8, CPT1B, CREB3L1, CRYBB2P1, CSPP1, CTNNB1, CTSD, CUL5, DAAM1, DACT1, DCAF16, DEXI, DGKH, DMPK, DMWD, DNAJB4, DRC9,
DUSP16, DYNLT2, EEF1A1, EID2, ERCC6L2, ERV3-1, ESCO1, EZH1, FAM117A, FAM216A, FAM221A, FBXO25, FBXO32, FBXO9, FIBIN, FOSB, FOXD2, FOXO4, FSTL3, GABARAPL1, GALNT15, GARRE1, GAS2L3, GCAT, GLIS2,
GNL1, GPBP1L1, GPNMB, GPR176, GPX4, HAUS3, HDAC5, HES7, HEY2, HHLA1, HINFP, HINT3, HMGN4, HOXA4, HPS1, HSPA1B, IFI27L1, IFRD1, IFT38, INPP5K, INSR, IRF1, ITCH, JAK1, JMY,
JUNB, KANSL3, KATNA1, KCNH1, KDM5A, KDM6B, KIAA1958, KLC4, KLF9, KLHDC3, KLHL24, L3MBTL1, LETMD1, LGALS3BP, LINC02881, LRRC41, LUZP1, MAD2L2, MAP1LC3B, MAP3K4, MAP3K7CL, MBNL2, MED1, MED30, MIR1199,
MITF, MLF1, MLH3, MSC, MTMR3, MTRR, MXD1, NARF, NBEA, NCBP2AS2, NFIL3, NFKBIE, NKAPD1, NNMT, NOL4L, NPIPA1, NR4A2, NUDT4, NUMBL, OPTN, P2RX7, PAX6, PCF11, PDCD4, PDP1,
PEX5, PHF6, PIMREG, PINK1, PKD1P1, PLEKHF1, PLEKHO2, PMAIP1, PMS2P2, PNISR, PPARD, PPFIA1, PPM1N, PPP1R3E, PPP4R2, PRPF39, PRR14, PRXL2C, PSAP, PSME2, PXDC1, RARS2, RASD1, RB1CC1, RBBP6,
RELB, RFC1, RFLNA, RGS9, RHOBTB3, RHOF, RNF19A, RNF5, RNMT, RP11-111F5.5, RP11-211G3.2, RP11-277P12.6, RP11-432B6.3, RPS6KB1, RTF1, SAT1, SDHAF1, SEMA4D, SEPHS2, SH3BP4, SHTN1, SKIL, SLC26A7, SNAPC1, SNTB1,
SPSB3, SRSF11, STAG2, STK38L, SUDS3, TAX1BP1, TBC1D10A, TBL1XR1, TM2D3, TMC4, TMEM123, TPRA1, TREX1, TRIM69, TSC22D3, TSPYL4, TTC14, UBXN7, UGCG, USP11, USP33, VDR, WASHC2A, WASHC2FP, WBP11,
WDR45, WDR48, WIPI2, ZCCHC8, ZNF155, ZNF189, ZNF250, ZNF273, ZNF275, ZNF317, ZNF322, ZNF34, ZNF408, ZNF443, ZNF473, ZNF510, ZNF596, ZNF627, ZNF707, ZNF740, ZNF789, ZNF805, ZNF830, ZNF852, ZSWIM4

Down-regulated or lower (250):
CSMD2, CSAG1, NAPRT, BAX, PSTPIP2, PTPN22, COX7A2, ADAMTS6, MPP4, TXLNGY, FKBP9P1, HLA-DQA1, SLC20A1, EMP1, KIAA1549L, ADPRHL1, KCNMA1, ZNF354A, CDKN1A, CCDC178, GABRG3, HSPA4L, OASL, DYNC1H1, GLCE,
FHOD1, UBA6, HLA-DRB1, STK17A, EGLN3, PALMD, CCNG1, SH3D19, RXFP2, CXCL14, BACE2, CCP110, TIGAR, GALNT5, RIN1, ACSM5, GDPD3, ACP7, DGKG, SMOC1, PER2, SNAI2, FGF5, GLIPR1, TRIM22,
DGKZ, KYNU, PCDHGC5, NDUFAF8, BTG2, TMEM168, ASCC3, RBMS1, ASTN2, TGFA, NLRP3, SCUBE3, CIITA, MDM2, RGS20, C2CD2, SMAGP, SDC1, CACNA1A, MTHFD1L, LRRTM4, BBC3, AKR1C1, PSMB5, MACF1,
RNF182, SERPIND1, RALB, ZNF385D, BST1, COL13A1, NPM1P31, TRIM5, KIF21B, CRYGS, CDH11, POLR2L, FGF12, RFX8, TNFSF9, WIPF1, LRRC15, RPS27L, GAD1, PLEK2, RNASE1, HSBP1L1, ID4, CDH4, HLA-DPB1,
TAGLN3, ATXN7L1, ULBP1, PAQR5, CH507-9B2.1, DNER, WNT7B, MRPS6, PI3, PAPPA, IL36B, PIK3R5, MAMDC2, FAS, GDF15, ZFY, SHROOM3, LAT, TP53INP1, ADAM8, ITGA3, GRB14, GXYLT1, IFI44, EIF1AY,
SEPTIN11, PYGB, VWCE, PIN4, TYMS, TNFRSF10A, BIRC2, PXN, HLA-DMB, IGF2BP3, AP1S1, EDA2R, PLK3, TSLIG3C, PRR9, SORD, SPATA18, GALNT6, DNAI3, PREX1, ELMO1, EVA1C, EEF1A2, EEF1D, SAG,
DDB2, H3C6, MAST4, MYH15, ARHGEF35, DDX3Y, LIMCH1, TTC12, G0S2, PPP1R14C, AMPD3, SLCO4A1, TAPT1, XPC, TNFRSF10B, ZBTB7C, STX1A, RPS19, HLA-DRB3, BLOC1S2, RP5-1063M23.3, IGFL3, ZMAT3, MRGPRF, IL11,
AFAP1L1, RRM2B, THBS2, TWIST2, SNPH, SLFN11, POLH, HLA-DPA1, PDCD1LG2, PPFIBP1, PARM1, MAP6, PLAUR, LYPLA2, ZNF3, NOTCH3, DOT1L, ARHGAP22, FBXO22, CARM1, DCC, TNFRSF10C, TBCD, CAMK4, CLCA3P,
PRLR, PSCA, RIGI, KLHL29, PLD5, ACTL8, LAT2, FBN2, TREM1, KIAA0040, LPXN, HLA-DQB1, MAP4K4, TNXB, SERTM2, ADORA2A, FABP7, XXBAC-BPG181M17.5, STOM, CD22, PROCR, PGF, ITGAX, GFPT2, SESN1,
TUBGCP2, SPTLC3, ZNF544, PCDH9, HLA-DRB5, B4GALT6, FGD3, SEMA7A, PODXL, RP11-467J12.4, AGAP1, FDXR, JKAMP, AEN, HOMER3, KCNIP4, TNFRSF10D, PHLDA3, HLA-DRA, IGFBP2, ARHGEF5, APOBEC3C, PLCB3, RP11-201K10.3, PLXNA2
